Organism: Homo sapiens
Source: KnockTF
Method: differential expression after knockdown or knockout of a transcription factor or cofactor; direction is not given

Most changed genes, in the source's order (500):
SPINT2, PIGR, CDH3, KCNK6, GABRR2, MUC5B, TMEM63C, IPCEF1, ATRNL1, PTPRZ1, ARHGEF4, NOXO1, ANO2, SEZ6, PTGS1, PLCB4, GABPB2, CSRNP3, LBP, ULBP1, DGKI, LOC388242, RIPOR3, TBC1D30, C1orf21,
NCAN, SLC8A2, ELOVL4, UMODL1, PTPN7, SLCO3A1, SLIT3, SPEF1, SNORA71B, EGR3, PRKX, FOXD1, GGT6, ALS2CL, FUT7, CNGB1, CACNA1B, PCNX2, PACRG, RBMS3, B4GALNT2, MUC12, SFTPA2, CAMK2A, CDH23,
ENTPD1, RADIL, IL17B, SLC22A16, SLC1A3, TNFSF13B, ETV2, GJA3, CD93, SCN5A, RGS20, TAL1, JCAD, LOC100133920, DNMT3L, HEATR4, TSSK6, GSX2, TRPS1, IRF6, PRKCG, SYTL5, CREB3L1, JSRP1, CD52,
LILRB3, CIMAP1D, IQSEC2, PELI2, DENND2D, ZACN, ZNF521, GCGR, ACAP1, ZFHX4, TRIM6, RSPH10B, TNFRSF11B, SGSM1, VAT1L, DKK3, DUOX2, FUZ, S100A9, FIBCD1, AQP3, PCDH1, FOLH1, MMP23A, CLEC4M,
SLC7A11, KISS1R, ZIC5, CNTN4, DACT3, JOSD2, ANKRD53, ALPL, CALML6, ITGA5, ADAT3, H1-4, TNFRSF9, SLC4A4, TFEC, DLGAP3, RNF112, NCAM2, HYDIN, MN1, MZB1, SLC26A5, ANO5, DISP2, H2AC20,
SPTBN4, NRGN, TTLL10, DNAH6, LRFN4, CHAD, PAGE4, LSAMP, RASA3, NAV1, ABCA10, PDCD1, TUBAL3, ALOX12B, CEACAM22P, FOSB, HJV, CMKLR1, EXD1, KRT37, TPRN, TLX1, AKNAD1, CLDN16, LINGO1,
POU2F2, LAMA1, JPH1, ESRP1, SLC4A9, CEP15, GPD2, MYRF-AS1, PROM2, PXT1, S1PR5, MAFA, KEL, MAGEA9B, GBP3, H2AC17, CALCRL, ACVR1C, COL4A2, FSCN2, HAP1, GIPC3, GRIN1, PIF1, NOL4,
LRRIQ1, ARMC3, EMB, GOLM1, SYNGR4, CD79A, TRIM7, SLC5A10, CD300A, PLA2G3, DPEP2, IZUMO1, CRMP1, TACR2, PDGFRA, GPR17, MMRN2, HCLS1, PCDHGA11, TMEM92, GNAO1, COL5A1, SCN3B, KCTD19, CAPN9,
EGR1, GJB2, MMP2, ADRA1D, TAC3, SHISA4, CDT1, ARHGAP23, LAMP3, SNPH, P2RX3, SPINK5, REM2, MYLK3, DENND2A, BEND6, RSPH10B2, CSPG4, SOX2, ACTA1, VGF, RRAD, RTN1, PPP1R1B, HAVCR2,
ADAMTS14, CER1, HRCT1, RAPSN, PPP1R16B, CITED1, BEAN1, RASGRP3, FSTL5, ITGB3, H3C3, ADAM32, SCARNA2, C1QTNF12, STARD8, EPSTI1, PEDS1-UBE2V1, STC1, SH2D6, IL23R, PSG5, CPEB1, DGCR5, BEST1, TP53AIP1,
CEP170P1, UNC13A, CCL22, PRDM16, SYPL2, CYP17A1, USH1C, LGALS7B, IL2RG, BGN, RAPGEF3, MOXD1, SH3GL2, OPRD1, LIN28A, BCL6B, NSD1, KCNH8, CTSZ, FEN1, OR1F1, VGLL3, CENPM, DRD4, SGCA,
PDZRN3, SLC38A8, SERINC4, GBA3, TNF, TLE2, MMP3, LIMCH1, IL2RB, PDE1A, ZNF467, ZBTB7C, SULT1C5P, SNX15, SPECC1, SUGT1P3, CHRND, ITGAM, SLC22A13, ZNF117, CASC2, HDX, KRTAP5-9, MXD3, B3GNT5,
GGNBP1, SOX8, CPZ, H2AX, RNASE1, CD79B, E2F2, YWHAH-AS1, PHLDA2, SPNS3, MYBL2, CCDC85B, GRAMD1B, RDM1, CHTF18, NCF2, CRABP2, MLPH, H4C11, LIME1, ANKRD44, FYB1, RGS17, PHACTR1, SIPA1L2,
FLNC, KIF1A, RFTN1, ARHGAP24, PTGES, P4HA3, FSIP1, PTPRD, RETREG1, PKD1L1, GFI1B, MAP1A, NIBAN3, LRRC15, LRRN4CL, KCTD12, CIITA, SLC9A4, PLD5, LINC02908, MUC1, SLC34A3, SAMD5, NFAM1, KIF18B,
TAFA2, ARHGAP40, CHRNE, CDC20, TROAP, VSIR, STAB1, PIMREG, OIP5, AURKB, JUNB, OBP2A, EGR2, MFSD6, IL20RB, TRIM54, ZNF578, IFI27, SKA3, PRR5L, C1QTNF4, C14orf39, RTL9, KIFC1, CAV1,
SYNPO, FAM169BP, FSD1, NOX1, CCDC62, SAMD11, PLXNA4, TSPOAP1, CASQ1, DNAI4, LGALS7, CLDND2, SRL, LOC100289361, TFF1, MT1G, FXYD5, FBXO43, CDH10, FAM171B, CDHR1, CDC42EP3, DISP3, RTL1, LOC400548,
FFAR2, TNNT1, HLA-DMA, GAST, CGN, CYP24A1, SLC7A8, DKK4, ANO4, SLCO2A1, ARL4C, HOXA10, CCL5, HTRA1, IGFBP6, PPM1J, NT5E, MCTP1, AGR2, SSTR3, B3GNT7, WFDC2, PRSS30P, FOS, PLSCR4,
FCGR2A, PCDH19, UBASH3B, TERT, NRXN2, FMOD, MKI67, SLC30A3, SACK1D, CDCA3, COL2A1, SLC4A8, RGS11, RIMS4, EXPH5, ARHGAP22, EXOC3L2, LGR6, VWA5B2, NOD2, GPR156, DNAH10, MEF2B, TSPAN32, MCM2,
COL6A2, CATSPER1, DAPK2, TUBA4B, KIAA0040, UGT1A1, SPAG5, CAPN5, FGD5, IHH, TMEM200A, RNF150, EFNB2, CENPF, LY6G5C, ACE, RASSF6, SSC5D, GALR2, HOXB7, DUSP5, RGS10, ITGB7, LRRC70, CHST13,
SRPK3, SYP, LCN12, CD3D, TMC4, ZMYND12, CECR2, ZNF423, FAM78A, MYO18B, SLC4A3, INCENP, UBE2C, TSC22D3, LGI4, RAD54L, PLCH2, HGFAC, CYP2E1, IL15, PODN, FOXM1, IGFN1, FNTB, DCT

Perturbed factor: AGO1 (DataSet_02_95)
